Gene list: GSE119978,GSE180930 2 V 5 CISPLATIN HUMAN
Species: Homo sapiens
Database: Enrichr library RummaGEO DrugPerturbations 2025
Study: GSE119978, GSE180930
Set type: genes differentially expressed after treatment with a drug or compound
Resource: https://rummageo.com/

Up-regulated or higher (1089):
AASDHPPT, ABCA1, ABHD11, ABLIM3, ABT1, ACD, ACP5, ACP6, ACTN2, ADAM15, ADAM8, ADGRF1, ADH5, ADIRF, ADRB2, ADSL, AGBL5, AIF1L, AIG1, AIM2, AK1, AK2, AKT1, ALDH1L1, ALDOC,
ANAPC10, ANAPC11, ANKRD22, ANO1, ANTXR2, ANXA5, AP3S1, APEH, APLP2, APOL3, APOL6, APRT, ARF4, ARHGAP29, ARHGAP30, ARHGDIB, ARHGEF19, ARHGEF33, ARHGEF35, ARHGEF5, ARL14EPL, ARPC2, ARPC3, ARPC5L, ASB1,
ASZ1, ATAD3B, ATOX1, ATP10D, ATP1B4, ATP5IF1, ATP5ME, ATP5MF, ATP5MG, ATP5PD, ATP6V0B, ATP6V1G1, AUP1, AURKAIP1, B2M, BABAM1, BAIAP2L1, BANP, BARX2, BBLN, BCL7C, BCR, BID, BIRC2, BLOC1S4,
BMP6, BNIP3, BOLA2-SMG1P6, BRIX1, BRK1, BRME1, BSDC1, BSPRY, BST2, BTF3L4, BUB3, C11orf52, C19orf53, C1orf21, C1orf52, C1orf56, C6orf89, C8orf33, C8orf76, CAB39, CADPS, CALHM2, CALM2, CAPN8, CARD16,
CARM1, CASP4, CASP6, CATSPER1, CAVIN3, CC2D2A, CCDC171, CCDC18, CCDC28B, CCL26, CCN3, CCNB1IP1, CCNG2, CCNI, CCRL2, CCT2, CCT3, CD163L1, CD274, CD276, CD2BP2, CD63, CD83, CDC42EP3, CDC50B,
CDCA4, CDCP1, CDH15, CDK4, CDK9, CDKN2A, CDKN2B, CDS2, CEBPD, CELF2, CFAP68, CGAS, CGNL1, CGRRF1, CHCHD5, CHCHD7, CHEK2, CHMP4C, CHPF, CHRM4, CHTOP, CHURC1-FNTB, CIB1, CIBAR1, CIDEB,
CISD2, CITED2, CKB, CKLF, CKS1B, CLDN10, CLDN3, CLDN4, CLDN7, CLIC1, CLNS1A, CLTB, CMTM7, CNIH4, CNKSR1, CNRIP1, COA8, COMMD5, COMMD6, COMT, COPS2, COPS3, COPZ1, CORO1A, COX4I1,
COX6A1, COX7A2, COX7B2, CRABP2, CRIP2, CSAG1, CSK, CSNK1D, CSNK2B, CST3, CSTB, CTC1, CTDSPL, CTHRC1, CTNNBIP1, CTSD, CTSH, CTU1, CUTA, CWC15, CXorf38, CYP27C1, CYP2C9, CYP2E1, CYRIB,
CYSRT1, DAPP1, DCAF13, DCPS, DCTD, DCTPP1, DCUN1D5, DCX, DCXR, DDOST, DDX24, DDX43, DDX5, DENND2D, DEPP1, DESI2, DGCR6L, DHRS2, DLGAP3, DLX3, DNAAF6, DNAH2, DNAJA4, DNAJC15, DNAJC19,
DNAJC8, DNALI1, DNLZ, DNM3, DNPEP, DNTTIP1, DPF2, DPH7, DPM3, DRAP1, DRC10, DSC3, DSCC1, DUSP10, DUSP6, DUT, DVL1, DYNC2I2, DYNLL1, DYNLRB1, EDIL3, EDNRA, EEF1AKMT1, EFEMP1, EFNB2,
EHMT2, EID1, EIF1AD, EIF2B1, EIF2B2, EIF3H, EIF3I, EIF5, ELAPOR2, ELL2, ELOA, ELOB, ELOC, EMB, EMC4, EMC8, EMC9, EMP1, ENKD1, ENPP4, ENPP5, ENSA, EPB41L4B, EPCAM, EPHA1,
EPN3, EPS8L1, ERCC2, ERG28, ERGIC3, ERICH2, ERP27, ERVK3-1, ESRP1, ETFRF1, ETS1, ETV1, EVA1A, EVI2A, EVI2B, F3, FAH, FAM110A, FAM3C, FAU, FBLN2, FBP1, FBXL6, FBXW5, FDFT1,
FGF13, FHIP1A, FKBP2, FLOT1, FMO3, FMO5, FMR1NB, FNBP1, FOSL1, FOXR2, FPGS, FPR1, FRMD6, FUT8, FXYD3, FXYD5, G0S2, GADD45GIP1, GAGE1, GAGE12F, GALNT3, GALNT6, GASK1A, GBA3, GBP1,
GBP6, GCNT1, GFER, GFUS, GID8, GINS2, GINS3, GIPC1, GJB3, GLO1, GLUL, GNA15, GNAI2, GNAO1, GNL1, GPANK1, GPC4, GPN1, GPN2, GPR158, GPR87, GPSM3, GPT2, GPX1, GPX4,
GRB2, GRHL2, GSDMC, GSDMD, GTF2E2, GTSF1, GUCY1A2, GUCY1B1, GUK1, GUSB, H2AZ2, H3-3B, HACD4, HADH, HAX1, HBG2, HDAC5, HDAC9, HEBP2, HECA, HERC5, HEY1, HIGD1A, HIKESHI, HLA-A,
HLA-DRB1, HMGA1, HMGB2, HMGN1, HMGN2, HMOX2, HNMT, HNRNPC, HNRNPDL, HNRNPK, HNRNPLL, HOOK2, HPCA, HPSE, HS3ST1, HS6ST2, HSBP1, HSCB, HSF1, HTR2C, HYPK, IDO1, IFI16, IFI44, IFI44L,
IFITM10, IFITM3, IFRD1, IGFBP6, IKZF2, IL23A, IL7R, ILF2, IMPDH2, INIP, INTS12, INTS6L, IPO5, IQCF1, IQCJ-SCHIP1, IRF1, IRF7, IRF9, IRS1, IRX3, ISCA2, ISG15, ISG20L2, ISY1-RAB43, JPH1,
KANSL2, KARS1, KCNK2, KCNMB4, KDELR2, KDF1, KIF2C, KITLG, KLC3, KLK10, KLK6, KRABD1, KRT15, KRT19, KRT4, KRT78, KRTCAP3, KYAT3, LAD1, LAMA4, LAMTOR4, LAPTM4B, LAPTM5, LCK, LDHC,
LGALS1, LGALS3, LGALS3BP, LHX6, LIMA1, LIMK2, LMNA, LOC112694756, LPCAT2, LRATD1, LRATD2, LRG1, LRRC41, LRRC8A, LRRN1, LSM2, LSM3, LSM4, LSM6, LSM7, LSMEM2, LSP1, LTAP1, LTBP3, LY6E,
LY6K, LYAR, LYNX1, LYPD3, LYPD5, MAB21L4, MAD2L1, MAEL, MAF1, MAGEA12, MAGEA2B, MAGEA3, MAGEA8, MAL2, MAP1LC3B, MAP7D2, MAPK13, MAPKAP1, MAPKAPK3, MAPRE2, MAX, MBNL3, MBOAT2, MCAT, MCRIP1,
MCTP2, MCUB, MCUR1, MDFI, MDK, MEA1, MEAF6, MECP2, MED10, MED27, MED28, MED30, MED8, MEF2C, MERTK, MINDY1, MMACHC, MMP1, MMP12, MMP13, MOXD1, MPP3, MPZL2, MRPL1, MRPL11,
MRPL13, MRPL14, MRPL20, MRPL21, MRPL3, MRPL37, MRPL41, MRPL49, MRPL52, MRPL57, MRPL58, MRPL9, MRPS14, MRPS15, MRPS18A, MRPS18B, MRPS18C, MRPS21, MRPS30, MRPS34, MRPS6, MRTO4, MT1E, MT1F, MT1X,
MT2A, MTAP, MTHFD2L, MTURN, MTX1, MVD, MX1, MXD1, MYL12A, MYL6, MYO19, MZT2B, NAA38, NAGS, NAPRT, NCAPG, NCLN, NDC80, NDUFA12, NDUFA13, NDUFA2, NDUFA6, NDUFAF3, NDUFB1, NDUFB11,
NDUFB4, NDUFB9, NDUFC2, NDUFS6, NEDD8, NELFE, NES, NFATC4, NGRN, NIBAN2, NIPAL1, NKAPD1, NKX2-1, NKX2-8, NME2, NMI, NOP10, NOSIP, NOTCH2NLR, NPC2, NPM2, NPRL2, NRAS, NSD2, NT5DC4,
NT5E, NTMT1, NTN1, NTRK2, NUDT22, NUP85, NXF2, NXF2B, NXT1, OAZ1, OCIAD2, OLA1, OR2A7, OR2I1, OR51B5, OR56A3, OST4, OTUB1, OVOL1, OVOL2, OXCT1, OXR1, PAEP, PAG1, PAGE5,
PALM2AKAP2, PAPSS1, PARK7, PARP10, PARP8, PAX9, PCDH1, PCDH18, PCDH20, PCDH7, PCDHB15, PCDHGA12, PCGF3, PCYT2, PDLIM4, PDXP, PEA15, PEX19, PEX6, PFDN2, PFDN6, PGK1, PGM2, PHLDA1, PHLDA2,
PHLDB3, PI4KB, PIH1D1, PIP5KL1, PKIA, PKN1, PLAT, PLAU, PLEKHB1, PLEKHG5, PLRG1, PNKD, POLE3, POLE4, POLM, POLR1D, POLR2F, POLR2J, POLR2K, POLR3C, POMGNT1, PPA2, PPFIA3, PPM1D, PPP1R14B,
PPP1R14C, PPP1R16A, PPP1R2, PPP1R7, PPP6C, PPY, PQBP1, PRDM8, PRDX2, PRMT6, PROM2, PRPF3, PRPF38A, PRPF4, PRR29, PRR3, PRRG2, PRSS8, PSMA6, PSMB1, PSMB10, PSMB4, PSMB5, PSMB7, PSMB8,
PSMB9, PSMD4, PSMD5, PSME1, PSME2, PSMG4, PSPC1, PTGES, PTK6, PTPMT1, PTPRR, PTTG1, PUF60, PWWP3B, PXMP2, PYDC1, RAB14, RAB17, RAB25, RAB28, RAB38, RAB7A, RACK1, RAD23B, RAD51,
RADIL, RADX, RANBP1, RAPGEF3, RARG, RASSF3, RBFOX2, RBIS, RBM18, RBM8A, RBX1, RCL1, REEP5, RFC2, RFC5, RGS12, RHOA, RHOD, RILPL2, RIMS2, RLN2, RMDN1, RNASE1, RNASE7, RNASEH2A,
RNASEH2C, RNF114, RNF138, RNF181, RNF212, RNF223, ROGDI, RPF1, RPL12, RPL14, RPL19, RPL21, RPL22, RPL26, RPL29, RPL30, RPL32, RPL34, RPL35, RPL35A, RPL36, RPL36A, RPL37, RPL37A, RPL38,
RPL39, RPL39L, RPL41, RPL5, RPL7A, RPL8, RPL9, RPLP1, RPS10-NUDT3, RPS14, RPS18, RPS19BP1, RPS20, RPS21, RPS25, RPS26, RPS3, RPS3A, RPSA, RPSA2, RPUSD4, RRAD, RSPH10B2, RSPH9, RTKN2,
RUMY1, RUNX1, RUNX2, RUVBL1, RWDD2B, S100A10, S100A13, S100A2, S100A9, SAMD9L, SAP18, SATB1, SBF1, SCAF1, SCARB2, SDAD1, SDC4, SDHAF4, SDR16C5, SDR42E1, SEC14L2, SEC23B, SECTM1, SELENOH, SELENOK,
SEMA4A, SERF2, SERPINB5, SERTAD1, SF3B6, SGSM3, SH3BP1, SH3BP2, SH3GLB1, SH3GLB2, SHC3, SHOC1, SIKE1, SIN3B, SIVA1, SKA2, SLAMF7, SLBP, SLC12A8, SLC16A14, SLC16A3, SLC25A39, SLC2A1, SLC2A12, SLC2A4RG,
SLC39A4, SLC50A1, SLC51A, SLC52A3, SLFN12, SLFN13, SLFN5, SLIRP, SLITRK6, SMARCA4, SMARCB1, SMC1B, SMDT1, SMIM10, SMIM22, SMIM29, SMN2, SMUG1, SMURF2, SNAI2, SNAPIN, SNCAIP, SNRNP40, SNRPC, SNRPG,
SNRPN, SNU13, SNX21, SOCS3, SOX9, SP140, SP140L, SPANXA2, SPANXB1, SPATS2L, SPCS1, SPCS3, SPINK5, SPINT1, SPOCD1, SPOUT1, SRD5A1, SRD5A3, SRP68, SRPRB, SS18L2, SSBP2, SSR2, ST14, ST3GAL4,
ST6GALNAC5, STAC, STAP2, STARD10, STING1, STMN1, STOM, STOML2, STS, STT3A, STX18, STX6, SUMO2, SUPT4H1, SURF1, SYCE1, SYCE1L, SYCE2, SYCP2, SYK, SYNC, SYNE4, SYNPO2L, SYT10, SYVN1,
SZT2, TACSTD2, TADA3, TAF12, TAGLN2, TCEA3, TCF19, TCFL5, TEX30, TIAM1, TIGD7, TIMM17B, TIMM8B, TINAGL1, TIPRL, TJP2, TK1, TLR4, TMA7, TMC6, TMED1, TMED10, TMEM106C, TMEM125, TMEM126B,
TMEM134, TMEM14B, TMEM156, TMEM25, TMEM258, TMEM265, TMEM38B, TMEM45B, TMEM54, TMEM59, TMEM87A, TMEM9, TMPRSS11E, TMPRSS13, TMPRSS4, TMSB10, TNFAIP8L2-SCNM1, TNFRSF10C, TNFRSF12A, TNFRSF18, TNNC1, TNNI3, TNNT1, TOMM22, TOMM34,
TOR1A, TOX4, TPD52L2, TPI1, TPM3, TRAF4, TRAFD1, TRAPPC2L, TRAPPC3, TRAPPC4, TRAPPC5, TREM1, TRIB2, TRIM55, TRIM61, TRIQK, TRIR, TRMT112, TRMT2A, TRPS1, TRUB2, TSC22D1, TSPAN1, TSPO, TSTD1,
TTC36, TTLL11, TUSC2, TWF2, TXNDC17, TXNIP, TYW2, U2AF1, UBA6, UBAC2, UBALD2, UBC, UBE2C, UBE2D3, UBE2E3, UBE2J2, UBE2K, UBE2L6, UBXN11, UFM1, UGT8, UNC13D, UPP1, UQCC2, UQCC3,
UQCC5, UQCR10, UQCR11, UQCRC1, UQCRQ, USP18, USP20, USP44, UTP23, UTP4, VAMP4, VAV1, VCF1, VEGFA, VPS29, VPS51, VPS72, VTA1, WDR1, WDR45B, WDR46, WDR74, WDR75, WFDC2, WNT9A,
WRNIP1, XAGE1A, XRCC6, YIF1B, YWHAZ, ZC4H2, ZDHHC3, ZDHHC4, ZFP69, ZFP90, ZFYVE19, ZIK1, ZNF132, ZNF135, ZNF253, ZNF280C, ZNF3, ZNF311, ZNF334, ZNF486, ZNF501, ZNF511, ZNF528, ZNF547, ZNF556,
ZNF560, ZNF584, ZNF593OS, ZNF600, ZNF625, ZNF649, ZNF681, ZNF718, ZNF761, ZNF790, ZNF814, ZNF85, ZNRD2, ZSCAN18

Down-regulated or lower (1056):
AAK1 AARSD1 ABCA3 ABCA5 ABCC1 ABCC2 ABCC3 ABTB3 ACAA2 ACADSB ACBD3 ACBD5 ACLY ACVR2B ADA ADAM12 ADAM17 ADAM23 ADAMTS4 ADD2 ADGRG6 ADGRL2 ADNP AFMID AGAP6
AGPAT5 AHI1 AIFM2 AKAP12 AKAP7 AKR1B15 AKR1C1 AKR1C2 AKR1C3 ALDH1A1 ALDH3A1 ALDH3A2 ALG14 ALX1 AMFR ANAPC16 ANGEL2 ANKH ANKHD1 ANKIB1 ANKRD11 ANKRD13D ANKRD18B ANO5 ANO6
ANP32A ANXA4 ANXA6 ANXA8L1 AP1M1 AP3M1 APBA2 APBB1IP APH1B APOBEC3D APOH APOL2 APOOL AQP11 AREG ARFRP1 ARHGAP11A ARHGAP21 ARHGAP26 ARHGEF11 ARHGEF40 ARHGEF9 ARID3A ARID4B ARID5B
ARIH1 ARL17B ARSL AS3MT ASAP2 ASNS ASPH ASRGL1 ATP6V1E2 ATRN ATRX ATXN7 ATXN7L1 AVEN AVL9 AXIN2 B3GALNT2 B3GAT2 B4GALNT1 B4GALT1 B4GALT5 BACE2 BAMBI BASP1 BAX
BAZ1B BCL11B BCO1 BDKRB2 BEND7 BEX3 BICC1 BLMH BLOC1S3 BLVRA BMAL2 BMP7 BNC2 BRD7 BRI3BP BRSK2 BRWD1 BRWD3 BTBD9 BTN3A1 C10orf67 C10orf90 C12orf75 C19orf12 C1orf115
C1QBP C2orf15 C5 CA12 CA2 CACNA1A CACNA1D CACNA2D1 CACNB4 CALD1 CAMK1D CAMK2B CANX CAPRIN1 CARD8 CARMIL1 CARNMT1 CBLN2 CBX1 CCAR1 CCDC121 CCDC146 CCDC170 CCDC181 CCDC190
CCDC198 CCDC34 CCDC88A CCDC91 CCR6 CD226 CD38 CD99L2 CDC42BPA CDC42BPB CDC42SE2 CDK13 CDKL1 CEMIP2 CENPF CEP112 CEP55 CEP63 CGREF1 CHID1 CHLSN CHRFAM7A CHST6 CHSY1 CKAP4
CKAP5 CLIP1 CLSPN CLU CLVS1 CMBL CMIP CNNM1 CNOT2 CNOT7 CNTN1 COG7 COL27A1 COL4A1 COL5A2 CORIN COX11 COX15 CPEB4 CPLX2 CPPED1 CPVL CRB1 CRK CRTAP
CSGALNACT1 CSNK2A2 CTNNB1 CTSK CTSL CXCL16 CXCL5 CYFIP1 CYP20A1 CYP24A1 CYP4F11 CYS1 DAAM1 DBN1 DCDC2 DCLRE1C DCP1A DDB1 DDB2 DDX46 DEGS2 DENND10 DENND5B DGKG DHFR2
DHRS3 DHRSX DIO2 DIP2A DIS3L DLX6 DMAC2 DMAC2L DMD DMTN DMXL2 DNAJC22 DNAJC3 DNAJC7 DNM1 DNMT3A DOCK1 DPPA4 DPY19L1 DPYSL2 DR1 DRAXIN DSEL DSTYK DUSP12
DYRK4 DZIP1 E2F8 EDA2R EDARADD EFCAB11 EFL1 EGLN1 EHBP1 EID2 EIF3A EIF4E3 EIF4G3 EIF5B ELK4 ELOVL2 ELP4 EML1 EML6 EMP2 ENAH ENTPD1 EPAS1 EPB41L2 EPDR1
ERC1 ERICH1 ERICH5 ERLIN1 ERMP1 ETNK1 ETV6 EVC EVC2 EVL EXOC3L2 EXOC4 EXOC6 F2R FAABTP FADS2 FAM107A FAM107B FAM124A FAM171A1 FAM171B FAM184B FAM20B FAM20C FAM234B
FAM81A FAT1 FBLN1 FBXL20 FBXO17 FFAR4 FGB FGF12 FGFR1 FGL1 FILIP1 FKBP11 FKBP14 FLCN FLRT2 FLRT3 FNBP4 FOXD2 FOXL2 FOXQ1 FRA10AC1 FRMD4A FSTL1 FSTL4 FYB1
FZD8 FZD9 GABBR2 GABRA5 GABRB3 GAL3ST1 GALNT1 GAREM2 GARRE1 GARS1 GAS2L3 GATAD1 GATD1 GCC2 GCLC GCLM GCNT3 GDAP2 GDE1 GFOD1 GJA1 GKAP1 GLI1 GLI2 GLIS3
GNAQ GNB4 GNG11 GNL3L GNPTAB GOLGA4 GOLGA8A GOLIM4 GOLM2 GPATCH8 GPC6 GPLD1 GPM6B GPRIN2 GRAMD1B GRB14 GRK3 GSPT2 GSR GTF2E1 GTF2H2C GVQW3 HACD2 HAPSTR1 HAUS6
HAVCR1 HDGFL3 HDHD3 HECW2 HERC2 HERC4 HEXIM1 HFE HGSNAT HHAT HHIPL2 HIF3A HIVEP3 HJURP HKDC1 HMOX1 HNF1A HNF1B HNRNPA2B1 HNRNPA3 HOATZ HOOK3 HOXA1 HOXA10 HOXA13
HOXA2 HOXA3 HOXA4 HOXA5 HOXA9 HOXB3 HOXB7 HOXB8 HOXB9 HOXC4 HOXC8 HOXC9 HOXD8 HP1BP3 HPS1 HSP90B1 HSPA12A HSPA9 HTATIP2 HYCC2 ICA1 ID2 IDE IFT54 IGF1R
IGF2BP1 IGFBP3 IGFBP4 IGFBPL1 IGSF11 IKBIP IL1R1 INMT INSL4 INSR INTS3 INTS6 IQGAP3 ITGAE ITGB1 ITPK1 JAKMIP3 KAT6B KBTBD11 KBTBD6 KCNMB1 KCTD1 KCTD15 KDM3B KDM5A
KIAA0408 KIAA0513 KIAA0586 KIAA1549L KIF11 KIF13A KIF14 KIF16B KIF18B KIF1B KIF3B KIF5B KIFBP KLHL7 KMO KMT2E KPNA3 KPNB1 KRIT1 KRT222 KRT81 KYNU LAMB1 LBX2 LCMT2
LCOR LDLRAD3 LEO1 LGR4 LGSN LHFPL2 LHX2 LHX8 LILRA5 LIMD1 LIMS1 LIN28B LIN52 LIN7A LMF1 LMOD3 LMTK2 LNX1 LONP2 LPGAT1 LPIN1 LPIN3 LRFN3 LRP3 LRP6
LRP8 LRRC14 LRRC37A3 LRRC4C LRRC69 LRRC7 LRRC74B LRRFIP1 LRRK2 LSM14A MACC1 MACROH2A2 MAP1B MAP3K20 MAP3K21 MAP7 MAPRE2 MAST4 MAVS MBD4 MCAM MDM2 MDM4 MEGF8 MEGF9
MEIS1 METRN METTL16 METTL8 MGAM MGAT5 MGLL MIA3 MICU3 MID1IP1 MIXL1 MKI67 MLLT10 MLLT11 MMP24 MMP24OS MNX1 MOCS1 MOGAT3 MPG MPL MRNIP MRPS25 MSR1 MSRB3
MSX2 MTA2 MTARC2 MTCL1 MTDH MTG1 MTPAP MTUS1 MUSK MYO15A MYO1E MYOCD MYOM2 MYRF NAA16 NAP1L1 NAP1L4 NAT8 NCOA1 NCOA7 NEIL2 NEK8 NEO1 NFAT5 NFE2L2
NFIA NFIB NFILZ NIPA1 NIPSNAP2 NIT2 NKTR NKX3-1 NKX6-2 NLN NLRP2 NLRP4 NNMT NOCT NOL4L NOL9 NOM1 NPAS2 NR0B1 NR3C1 NRCAM NRDC NSMCE3 NT5C1A NT5DC3
NTNG2 NTS NUAK2 NUDT11 NXPE3 OAF OLFML3 OMD OPHN1 OPRD1 OPRK1 OR1A1 OR2C3 OSR1 OXA1L PALS2 PAN3 PAPPA PAQR5 PAQR7 PARD6B PARVB PAX2 PAX7 PBLD
PBX1 PCDH17 PCDH9 PCDHA5 PCDHB11 PCDHB16 PCDHGA10 PCGF5 PCM1 PCSK6 PCYOX1 PDE10A PDE1C PDE3A PDE3B PDE4B PDE4D PDE7B PDE8A PDF PDGFRL PDLIM5 PDZD8 PEBP1 PER2
PFKP PGAP4 PHACTR1 PHACTR3 PHF14 PHF21B PHGDH PHLDB2 PIEZO2 PIGB PIGO PIGX PIR PLAA PLAGL1 PLBD2 PLCE1 PLCXD1 PLEKHH2 PLG PLOD1 PLXDC1 PM20D2 PNISR PNMA8C
PODNL1 POM121 POMZP3 PON2 POPDC3 PPARG PPFIBP2 PPIC PPIL6 PPM1K PPM1N PPP1R15B PPP2R2C PPP2R3B PPP3CA PPP4R3A PRAME PRELID2 PRICKLE3 PRKAR2A PRKCQ PRKD2 PRKX PRNP PROSER3
PRPF38B PRXL2A PRXL2C PSAT1 PSIP1 PSMD7 PSPH PTGFRN PTGIR PTGR1 PTGR3 PTP4A1 PTPN11 PTPN20 PTPN21 PTPRA PTPRG PTPRM PXMP2 PYCR3 PYROXD1 QPCT QSER1 R3HDM2 RAB11FIP2
RAB11FIP3 RAB3GAP1 RAB3IL1 RAB3IP RABEP1 RAD50 RAD51D RAD52 RANBP2 RAPGEF4 RASGEF1B RASL11A RASSF2 RAVER2 RBBP6 RBFOX3 RBM15 RBM20 RBM24 RBM3 RBM43 RBM6 RCN1 RDH11 RDX
RECK RELL1 REX1BD RFX7 RHOBTB1 RHOQ RHOXF2 RHPN2 RIC3 RIMKLB RIN2 RIPOR2 RNASEH1 RNF122 RNF152 RNF24 RO60 ROCK1 ROCK2 RPL27A RPS6KA5 RPS6KA6 RRAGD RSPH1 RSPO3
RSRC1 RTL5 RTN4 RUBCNL RUFY2 RUNX3 SAMD12 SAMD15 SAMD3 SBNO1 SCAF8 SCARA3 SCIN SCLY SCN8A SCO1 SCRG1 SCYL3 SDC3 SEC23IP SEC63 SEL1L SEL1L3 SENP2 SEPTIN10
SERAC1 SERPINB9 SERPING1 SFRP4 SGK3 SGO1 SGPL1 SH3BP5 SHANK1 SHCBP1 SHH SHISA2 SHOX SHTN1 SIRPA SIX3 SKIDA1 SLC12A2 SLC16A1 SLC16A4 SLC17A8 SLC19A3 SLC1A4 SLC22A3 SLC22A5
SLC24A4 SLC25A16 SLC25A18 SLC25A45 SLC25A48 SLC26A4 SLC2A3 SLC30A1 SLC30A10 SLC33A1 SLC35B4 SLC35G1 SLC38A10 SLC39A14 SLC43A1 SLC44A1 SLC46A3 SLC4A5 SLC66A3 SLC6A2 SLC7A10 SLC7A11 SLC7A2 SLC7A5 SLC9A2
SLCO1B3 SLTM SLX4IP SMAD2 SMAD7 SMG1 SMIM44 SMKR1 SMOC1 SMOX SNAP25 SNX10 SNX24 SNX27 SOAT1 SOD2 SON SOS1 SOWAHC SP100 SPAST SPATA17 SPATS2 SPDEF SPECC1
SPPL2A SQSTM1 SRC SREK1 SRFBP1 SRGN SRRM1 SRXN1 SSH1 SSTR2 ST3GAL2 ST8SIA1 STAG2 STEAP2 STK31 STK4 STMP1 STON2 STRIP2 STRIT1 STRN3 SULT1A1 SYAP1 SYNM SYT6
TACC2 TAF3 TAFA5 TATDN3 TBC1D24 TBC1D5 TBL1X TBX18 TBX3 TCAF1 TCEAL9 TCERG1 TCF7 TCF7L2 TCTN3 TEAD1 TESC TF TFCP2L1 TFPI2 TGFBR2 TGOLN2 THAP5 THBD THRB
THSD4 THSD7A TIGD5 TLCD2 TLR6 TM4SF18 TM9SF3 TMED4 TMEM106B TMEM164 TMEM169 TMEM181 TMEM184C TMEM269 TMEM37 TMEM98 TMLHE TNFAIP8 TNFRSF25 TNRC6A TNRC6B TNS1 TOX3 TPH1 TPM2
TPM4 TRIM16 TRIM41 TRIM44 TRIM56 TRIM59 TRIM6-TRIM34 TRIM72 TRIM9 TRIML2 TRNP1 TRPM7 TSHR TSLIG3A TSNAX TSPAN14 TSPAN33 TSPYL1 TTC19 TTC3 TTC39B TTC39C TTLL10 TTPA TUB
TUBAL3 TUBGCP5 TUBGCP6 TULP4 TWIST2 TXNL1 TXNRD1 TYMS TYSND1 U2AF1L4 UBE2D4 UBL4A UCHL1 UGDH ULBP3 UPF2 UPK1B UQCRC2 UQCRFS1 URI1 USF3 USP28 USP34 USP47 USP7
VAMP2 VAX1 VCAN VENTX VGLL3 VIM VLDLR VPS41 VPS53 WAC WDR41 WDR72 WIPF3 WNK1 WTAP WWC1 XKR4 XPC XXYLT1 YARS1 YME1L1 YY1 ZBED3 ZBTB18 ZBTB20
ZBTB24 ZBTB38 ZBTB8A ZC3HAV1 ZEB1 ZFYVE9 ZMAT3 ZMYND11 ZNF141 ZNF2 ZNF236 ZNF25 ZNF268 ZNF280B ZNF281 ZNF33A ZNF37A ZNF417 ZNF426 ZNF527 ZNF546 ZNF557 ZNF587 ZNF618 ZNF652
ZNF662 ZNF711 ZNF786 ZNF891 ZNFX1 ZXDB
